Organism: Homo sapiens
Source: Harmonizome dataset Tahoe Therapeutics Tahoe 100M Perturbation Atlas
Set type: drug perturbation
Association: gene-drug perturbation associations by differential expression of gene following drug perturbation
Measurement: gene expression by RNA-seq

Increased expression (100):
- LAMC2 (laminin subunit gamma 2)
- HSPA8 (heat shock protein family A (Hsp70) member 8)
- ITGA2 (integrin subunit alpha 2)
- LMO7 (LIM domain 7)
- HNRNPA2B1 (heterogeneous nuclear ribonucleoprotein A2/B1)
- RPS3 (ribosomal protein S3)
- MACF1 (microtubule actin crosslinking factor 1)
- ITGB1 (integrin subunit beta 1)
- DOCK5 (dedicator of cytokinesis 5)
- ATXN1 (ataxin 1)
- HIVEP2 (HIVEP zinc finger 2)
- NUP50 (nucleoporin 50)
- AKAP9 (A-kinase anchoring protein 9)
- AHNAK (AHNAK nucleoprotein)
- LAMB3 (laminin subunit beta 3)
- LAMA4 (laminin subunit alpha 4)
- NCEH1 (neutral cholesterol ester hydrolase 1)
- ZSWIM6 (zinc finger SWIM-type containing 6)
- NPM1 (nucleophosmin 1)
- PLAUR (plasminogen activator, urokinase receptor)
- RPS6 (ribosomal protein S6)
- APLP2 (amyloid beta precursor like protein 2)
- EXT1 (exostosin glycosyltransferase 1)
- DCBLD2 (discoidin, CUB and LCCL domain containing 2)
- ASPH (aspartate beta-hydroxylase)
- VMP1 (vacuole membrane protein 1)
- CTSB (cathepsin B)
- DSCAM (DS cell adhesion molecule)
- EZR (ezrin)
- SGMS2 (sphingomyelin synthase 2)
- KTN1 (kinectin 1)
- DST (dystonin)
- ARL15 (ARF like GTPase 15)
- RAPGEF2 (Rap guanine nucleotide exchange factor 2)
- AKAP13 (A-kinase anchoring protein 13)
- ERC2 (ELKS/RAB6-interacting/CAST family member 2)
- PPP3CA (protein phosphatase 3 catalytic subunit alpha)
- FHL2 (four and a half LIM domains 2)
- MAN1A1 (mannosidase alpha class 1A member 1)
- SLC5A3 (solute carrier family 5 member 3)
- SH3RF2 (SH3 domain containing ring finger 2)
- TMF1 (TATA element modulatory factor 1)
- AREG (amphiregulin)
- GOLGB1 (golgin B1)
- RPL14 (ribosomal protein L14)
- EMP1 (epithelial membrane protein 1)
- PITPNC1 (phosphatidylinositol transfer protein cytoplasmic 1)
- FAM107B (family with sequence similarity 107 member B)
- MYH9 (myosin heavy chain 9)
- SMARCA5 (SNF2 related chromatin remodeling ATPase 5)
- SGPP2 (sphingosine-1-phosphate phosphatase 2)
- RPL26 (ribosomal protein L26)
- HERC4 (HECT and RLD domain containing E3 ubiquitin protein ligase 4)
- VCL (vinculin)
- YWHAZ (tyrosine 3-monooxygenase/tryptophan 5-monooxygenase activation protein zeta)
- RABGEF1 (RAB guanine nucleotide exchange factor 1)
- DDX5 (DEAD-box helicase 5)
- PHF3 (PHD finger protein 3)
- KIF5B (kinesin family member 5B)
- TTC3 (tetratricopeptide repeat domain 3)
- SEPTIN9 (septin 9)
- IER2 (immediate early response 2)
- RPS12 (ribosomal protein S12)
- AKAP12 (A-kinase anchoring protein 12)
- SPTAN1 (spectrin alpha, non-erythrocytic 1)
- MTUS1 (microtubule associated scaffold protein 1)
- FNIP1 (folliculin interacting protein 1)
- CDK13 (cyclin dependent kinase 13)
- TSC22D2 (TSC22 domain family member 2)
- ARHGAP21 (Rho GTPase activating protein 21)
- ATP2B1 (ATPase plasma membrane Ca2+ transporting 1)
- LOC102724023 (glutamine amidotransferase class 1 domain containing 3B)
- MYO5B (myosin VB)
- PNN (pinin, desmosome associated protein)
- BLTP1 (bridge-like lipid transfer protein family member 1)
- TMED9 (transmembrane p24 trafficking protein 9)
- SFTPA2 (surfactant protein A2)
- PPP1R15A (protein phosphatase 1 regulatory subunit 15A)
- UACA (uveal autoantigen with coiled-coil domains and ankyrin repeats)
- BRD2 (bromodomain containing 2)
- DNAJA1 (DnaJ heat shock protein family (Hsp40) member A1)
- MYL6 (myosin light chain 6)
- SNX9 (sorting nexin 9)
- HMGA2 (high mobility group AT-hook 2)
- ZEB1 (zinc finger E-box binding homeobox 1)
- CALM1 (calmodulin 1)
- CTTN (cortactin)
- VIM (vimentin)
- LAMC1 (laminin subunit gamma 1)
- RPS27A (ribosomal protein S27a)
- MBOAT2 (membrane bound glycerophospholipid O-acyltransferase 2)
- ZBTB20 (zinc finger and BTB domain containing 20)
- GCLC (glutamate-cysteine ligase catalytic subunit)
- DSG2 (desmoglein 2)
- CREB5 (cAMP responsive element binding protein 5)
- ABL2 (ABL proto-oncogene 2, non-receptor tyrosine kinase)
- ARL6IP1 (ARL6 interacting reticulophagy regulator 1)
- RPS18 (ribosomal protein S18)
- PRRC2C (proline rich coiled-coil 2C)
- RBM12 (RNA binding motif protein 12)

Decreased expression (100):
CD36, PTMA, CD55, IER3, HSPA5, PHLDA1, GAPDH, MGAT5, FRAS1, TMSB10, HDAC2, PABPC1, SLC2A1, MARK3, GPRC5A, OXR1, FHIT, COG5, RPS24, RAD51B, RREB1, HILPDA, EEF2, TOP1, PKM,
SERINC5, ESYT2, GPHN, RUNX2, TAF1D, PARD3, ZFP36L1, GDF15, PPFIBP1, PTPN12, AOPEP, HSP90B1, TUBB, NEK7, CMSS1, RPLP1, PPP2R2A, MSI2, OSBPL3, FOSL1, PDE4B, MTHFD1L, RNF43, FTH1, STRN3,
SERPINB1, LRPPRC, ITGB4, DIAPH2, RCOR1, ANXA2, IARS1, NT5DC3, ZBTB7C, SETD5, ZNRF3, RBPJ, GNAT3, LRP8, EPS8, HMGA1, IMMP2L, USP3, KRT18, SBF2, KLF3, MAP4, SCD, TBL1XR1, SREBF2,
POLR2A, TFRC, DDX56, P4HA1, EDAR, WAC, HSPD1, MED13L, NUP58, TMEM123, FAM3C, GARS1, FLOT1, DENND1A, MTAP, S100A6, RAB6A, TAF15, GTF2IRD1, TNPO1, ANKRD10, TNS3, LGALS3, TEAD1, KCMF1

Gene set: Goserelin (acetate)_SW48
Goserelin (acetate) perturbation in SW48 cell line (Tahoe Therapeutics)
